Set: SARS-CoV MA15_Day4_None_GSE49263
Species: Homo sapiens
Database: Harmonizome dataset GEO Signatures of Differentially Expressed Genes for Viral Infections
Study: GSE49263
Link: http://www.ncbi.nlm.nih.gov/geo/query/acc.cgi?acc=GSE49263
Set type: virus perturbation
Association: gene-virus associations by differential expression of gene following viral infection
Measurement: gene expression by microarray

Increased expression (300):
DNAJC5, TARS1, POLE3, CWC25, SSR3, ERI2, RARS1, ANKRD26, MAD2L2, ALG5, NDUFAB1, PLRG1, KIF18A, DERL1, NUP155, CNPY4, CCT2, CWF19L1, SHMT1, SLC37A2, MTBP, OSMR, PNPT1, ADAMTS3, SLC36A4,
TIMM17A, EXOSC6, USO1, TROAP, MELK, CAST, ATAD5, MMP8, MIS12, PSMC3IP, ORC1, TUBA1C, POLQ, UBE2G2, CHRNA7, NCBP1, PRRG4, ANGPTL4, WDR36, SLC16A10, MYD88, NUP50, ASNS, CRK, RIPK3,
ALDH5A1, RSL1D1, HIVEP3, IRAK4, NMT1, SSR4, ATF6, CARHSP1, ZNF106, COPB2, MRPL13, LASP1, PDE1A, ADAT2, LIN7A, TMEM183A, PSMC5, STIL, KCNIP3, BTBD10, IRF7, LHFPL2, TICRR, MSLN, TMX3,
TTF2, SENP5, TRAPPC1, UCHL5, PLAT, CDC7, COPS6, RIOK3, ITGB6, GFER, PLEKHG4, RNF121, RWDD1, MEMO1, LITAF, PTGES3L, KHDC3L, HAUS7, DARS2, MYO19, CANX, PSME3IP1, HBEGF, ADAR, FMN1,
TMEM37, MRPS23, GNG12, SACK1H, COA5, RETNLB, ABRAXAS2, LOC285423, HSPB8, RBM19, DCTPP1, GOSR2, DDX39A, NDEL1, CIAPIN1, COL3A1, CHL1, CTPS1, APOA2, WDHD1, HTT, ERCC6L, SRXN1, TSLIG3A, PRMT7,
ARMH3, DRD4, C3AR1, WDR43, CRCP, EDA2R, THOC6, RHOC, TREM2, RUFY1, MAX, LPP, DCP2, UTP6, PTGER4, CEACAM1, AMMECR1, DNAJB14, SNRNP35, HEATR5A, ARL14EP, C8orf76, PRELID3B, LARS1, CDKN1A,
TUBB6, NOL12, RRM1, WDFY1, MACROH2A1, AMPD2, GADD45G, IFNB1, TMX1, CAPN6, TIMM22, PSRC1, SEC22B, RANBP1, OSTC, IKBKE, S100A14, UGDH, TTK, NUP205, TRMT6, TYMS, SLC9A8, MRPS22, MBOAT1,
HAO1, SYT12, MRPS18C, NOP14, PSAT1, MBD1, MRPL45, BORA, BEAN1, TTC9C, NUDT19, ABHD2, MRPL32, SEC11A, E2F5, CBLN3, C1R, MPHOSPH10, TIMM8A, PTRH1, CDCA4, TUBB2A, CHMP4C, DPY19L1, TRMT10A,
MTR, GRPEL1, PRIM2, COPB1, TMA7, KCTD3, TNFRSF12A, RTRAF, NUBPL, ZDHHC5, PDLIM5, CSTB, TUBE1, PMPCA, ATP8B1, EFL1, RABGGTB, SCARB2, DNAJC13, FER, CPSF4L, GNPDA1, RSPO3, YIPF5, FNDC3B,
ANXA2, RABEPK, XYLB, PTGFRN, MLEC, CCNYL1, DTNBP1, NAV3, PSMD14, DIAPH3, LHX1, TSR1, HAUS6, LHX6, RFC3, CORO2A, PPP1R18, ILDR2, USP47, ICAM1, MCPH1, HPF1, NUFIP2, IER3IP1, SMYD2,
FANCI, NOS3, G6PD, HUS1, VPS33A, PSMD7, BIN3, RSRC1, MRAS, MRPS11, CASP3, SLC11A1, PHF23, FTSJ3, RCAN3, DCLK1, MRPL27, PROCR, BLVRA, CLMP, PITPNM2, MRE11, XTBD1, MARCHF6, RPTOR,
CUL5, GALE, CNOT1, MAB21L4, FAF2, PIGA, USP39, APOBEC3B, LRRC40, NUP42, EXT1, RALGPS1, MAPK6, TAF1D, OR51B4, MARS1, PGAM1, ATF7IP2, EIF2S1, SFMBT1, EMP3, EZH2, FASTKD3, DTX4, CINP

Decreased expression (300):
RNF146, DGKB, PAQR9, SENP7, TMEM59, MDM4, SYF2, LIN52, LDHB, VPS33B, GPT, FHDC1, LZTS2, GLP1R, TMCC1, METTL14, LPIN1, SLC1A3, ZNF12, AFG1L, GPR34, OVCA2, STAT5B, CNOT4, GOLGA2,
DGKD, CRIM1, RIMOC1, PPP1R12A, PRKCZ, HDAC11, SLC17A5, TSPAN12, PIK3C3, SLC38A9, EEIG1, HNRNPH3, FBXL20, RARB, SLC9A9, CAND1, DHRS7, ATP2C1, SMAGP, THRB, MRM1, SPICE1, NR3C1, MPPED2, PDCD4,
SGPP1, CDKL5, WAC, RSAD1, TBCEL, ADRB1, FAT4, HERPUD2, NXPE3, ASTN2, CYP11A1, LUC7L2, PHETA1, LETM2, KRABD3, CCDC92, ALDH4A1, ARAP2, BMP3, APC, DGUOK, MBD4, SESTD1, GNE, KLHL24,
ZMYND11, PDE7A, SULT2A1, DOCK4, OSBPL1A, ESM1, DCTN4, NAXE, UBE2I, GRK3, CCDC3, TGM4, BAMBI, FRY, THBS3, SYNM, ATP6V1C2, CAV1, PAIP2, PROZ, DSTYK, DCAF11, ENPP5, ENTPD8, MTHFS,
MICAL2, WDR33, YIPF4, SRSF4, MAP4K2, TUSC2, KIAA1217, PLEKHB1, RBBP9, RAB40C, RAB14, ANAPC1, OLFML2A, TIPRL, FAM120B, NFE2L1, FOXO1, KIT, SYDE2, STK4, MECOM, TLE2, NR3C2, CRB1, FRAT1,
ARL3, CSDE1, TMEM35B, BRD10, PELO, NIPAL2, OR52K2, MCF2L, SNX29, SPPL3, ARL13B, SYNRG, RNF6, UBE2B, GPRASP1, ECHS1, CX3CL1, MEF2C, HLCS, SLC44A3, PLXNB1, TAF4, VAMP8, NCOR1, SLC25A33,
CCDC85B, MARCHF8, GID4, PPM1A, CD36, RECQL, MESP1, KLF12, SEC22A, BCAN, SENP2, H2BC7, PATJ, DCXR, SS18, SIPA1L1, NSUN6, ZFP82, KLK8, TDRD9, UBE2E2, CALB1, EPC2, MMAA, PAFAH2,
TEX15, DCAF17, ATP5PD, UBXN1, BPTF, GAS6, CST3, GZF1, ZNF654, OR52L1, RGL1, GGCX, GPX4, IRS1, TBX6, LDAF1, ATRX, CD55, CAMSAP3, ITSN2, PALMD, DENND5B, OTC, RAB33B, PIPOX,
GLCCI1, ACLY, FBXL7, EIF2AK3, SOX18, NIPSNAP1, VANGL2, OGT, CATSPERE, TMEM116, ERBB3, GPN3, SPATA3, DHX57, UFL1, ZNF251, TOX3, NCOA1, KANK3, ACAA1, GDF1, PPP4R3B, SLC8A3, ARL5A, ZNF451,
ANKZF1, TMEFF2, DNAJC28, ADGRE5, LEF1, RPRML, EDN3, TKTL1, NR1D1, TMIE, TRNAU1AP, TNRC6B, SETD5, BAG4, PPM1B, KCTD1, UBN2, SNX33, G0S2, CCNDBP1, LSAMP, SETD3, KIAA0040, CHD2, POLR3GL,
KCNF1, OSBPL6, CBX4, PHACTR1, CCR8, NUAK1, PDE8B, PLIN3, PPTC7, GOLGA4, SUN2, CCPG1, CRTC2, MYO5C, SGSM1, NDFIP1, XKR6, HOXB5, UBE2H, ARID4A, HERC1, PPARA, SGSH, CGRRF1, RORC,
DPM1, TXNRD3, SH3GL2, ALKBH8, PHKB, IFT80, HBP1, VKORC1, MSL1, GADD45A, MECP2, GRIK4, PRRC2B, PWWP2A, NDUFC2, LRRC39, HOPX, STX16, ASGR1, AGMO, RALA, SC5D, MAP1LC3B, UTP25, RALBP1
